Organism: Homo sapiens
Source: Harmonizome dataset NIBR DRUG-seq U2OS MoA Box Gene Expression Profiles
Set type: drug perturbation
Association: gene-drug perturbation associations by differential expression of gene following drug perturbation
Measurement: gene expression by RNA-seq

Increased expression (37):
RPL37, RPL38, RPS29, RPS21, RPLP2, C19orf33, NDUFA9, ROMO1, RPS27, SSR4, UQCR11, RPL35, ATP5F1E, MRPL52, RPL37A, RPS14, COX6B1, UQCR10, CAMK1G, POLR2L, NME1, TMSB10, UBC, MRPL14, MYL12B,
RPL31, BLVRB, RPL35A, LSM7, RPL27, IER3IP1, ELOB, SF3B5, S100A2, HSPA8, RPL36, PAGE2

Decreased expression (5):
DYM, TNFRSF1A, GNB1, RPL11, HNRNPAB

Gene list: AB-34-RQ73_1uM
Dose=1uM, Oxaprotiline, Norepinephrine Reuptake Inhibitors targeting SLC6A2 (Novartis, 38207)
Link: https://pubchem.ncbi.nlm.nih.gov/compound/38207
